Organism: Homo sapiens
Source: Harmonizome dataset Carcinogenome Chemical Perturbation Carcinogenicity Signatures
Set type: small molecule perturbation
Association: gene-small molecule perturbation associations by differential expression of gene following small molecule perturbation
Measurement: gene expression by L1000 assay

Increased expression (37):
PPARG, LCN2, TIAM1, RRS1, CHMP6, ABCC5, STIMATE, NR1H2, KCNK1, IKZF1, E2F2, AMDHD2, CYCS, TIMM22, C2CD2, ABHD6, DIPK1A, ADH5, MKNK1, PLSCR1, INPP4B, HMOX1, ECH1, ETFA, PACSIN3,
HLA-DRA, STXBP2, OXSM, IDE, RAB11FIP1, GPR15, RAB5C, RHBG, EGF, NUP107, AXIN1, NOSIP

Decreased expression (47):
ZNF586, MAPK13, GNAS, CCNB2, C2CD5, ADI1, PKIG, SNX11, CNDP2, CCNB1, TBCB, POLR2I, EIF5, WDR7, TLR4, ZNF587B, GUCY1A1, RHEB, MAP4K4, ZNF10, PCNA, ST6GALNAC2, YEATS2, FGFR4, GTPBP8,
KDR, RGS2, EHD3, KCNK3, CCNH, EDNRA, RHOBTB2, ANOS1, CUTA, PBX3, PHF20L1, TNFSF15, UBE2D2, NR2F6, ZNF551, LY6G6F-LY6G6D, NDRG4, ZNF134, NSDHL, TLCD3A, ZNF222, ZSCAN9

Gene list: CRCGN009_HEPG2_24H:I15
5-(4-{2-[methyl(2-pyridinyl)amino]ethoxy}benzyl)-1,3-thiazolidine-2,4-dione 5.46 um perturbation at 24 h in HEPG2 (Carcinogenome)
